Organism: Homo sapiens
Source: Harmonizome dataset CMAP Signatures of Differentially Expressed Genes for Small Molecules
Set type: small molecule perturbation
Association: gene-small molecule associations by differential expression of gene following small molecule perturbation
Measurement: gene expression by microarray

Increased expression (97):
ADM, AFF1, AIRE, AQP3, ARHGEF1, ASPSCR1, C22orf46P, CAMK2G, CBFA2T2, CCHCR1, CD47, CDK13, CDK18, CHST4, CLBA1, COMMD4, COMT, CPEB1, CTIF, CUL4B, CYLD, CYP4F8, DESI2, DMTN, DNAJB5,
DYNC1LI2, EFCAB11, EN2, FBXO11, FBXO41, FFAR2, FHL1, GH1, GHRHR, GLS, GLYR1, GNG3, GPNMB, GPR137, GRAMD4, H4C6, HLA-DPA1, HLA-J, HUS1, IL1R2, IL22, ITGA5, JHY, KCNJ3, KIAA0930,
LAIR1, LILRA1, LRP12, LTC4S, MAP2K5, MAP4, MAST3, MBD3, MED16, MR1, MTSS2, MUC5AC, NMT1, NR6A1, NRF1, NUP188, OR2F1, PDE3B, PLCB3, PLK3, PLK4, PMFBP1, PPP5C, PRRC2B, RASSF8,
RHBDD3, SBNO1, SECTM1, SGSM2, SIK3, SIRT5, SLC13A3, SLC16A4, SLC25A21, SNCG, SUMO1, TBC1D2B, TBC1D8, TFPI, THRB, TMLHE, TP53I11, WAPL, XRCC6, ZIC3, ZNF362, ZNF682

Decreased expression (98):
- KDM7A (lysine demethylase 7A)
- TAB1 (TGF-beta activated kinase 1 (MAP3K7) binding protein 1)
- PHC1 (polyhomeotic homolog 1)
- RNF126P1 (ring finger protein 126 pseudogene 1)
- CLDND1 (claudin domain containing 1)
- GJA9 (gap junction protein alpha 9)
- USP20 (ubiquitin specific peptidase 20)
- C1QTNF3 (C1q and TNF related 3)
- RPGR (retinitis pigmentosa GTPase regulator)
- GLS2 (glutaminase 2)
- SMPDL3B (sphingomyelin phosphodiesterase acid like 3B)
- FOXN2 (forkhead box N2)
- DGCR11 (DiGeorge syndrome critical region gene 11)
- SPINK4 (serine peptidase inhibitor Kazal type 4)
- DFFB (DNA fragmentation factor subunit beta)
- ZDHHC14 (zDHHC palmitoyltransferase 14)
- ELOA2 (elongin A2)
- FAM86C1P (family with sequence similarity 86 member C1, pseudogene)
- KLF2 (KLF transcription factor 2)
- ITGA3 (integrin subunit alpha 3)
- NPFFR1 (neuropeptide FF receptor 1)
- SERPINA5 (serpin family A member 5)
- MMP15 (matrix metallopeptidase 15)
- PIK3R2 (phosphoinositide-3-kinase regulatory subunit 2)
- DHRS3 (dehydrogenase/reductase 3)
- CCDC88C (coiled-coil and HOOK domain protein 88C)
- IGSF6 (immunoglobulin superfamily member 6)
- RAB3D (RAB3D, member RAS oncogene family)
- BRINP2 (BMP/retinoic acid inducible neural specific 2)
- CGREF1 (cell growth regulator with EF-hand domain 1)
- UNC119 (unc-119 lipid binding chaperone)
- ELMO3 (engulfment and cell motility 3)
- FAM30A (family with sequence similarity 30 member A)
- RIBC2 (RIB43A domain with coiled-coils 2)
- NDOR1 (NADPH dependent diflavin oxidoreductase 1)
- TET3 (tet methylcytosine dioxygenase 3)
- FKBP1B (FKBP prolyl isomerase 1B)
- TMEM209 (transmembrane protein 209)
- BTF3P12 (basic transcription factor 3 pseudogene 12)
- BST2 (bone marrow stromal cell antigen 2)
- TRAIP (TRAF interacting protein)
- PGBD5 (piggyBac transposable element derived 5)
- ZNF16 (zinc finger protein 16)
- NPIPB15 (nuclear pore complex interacting protein family member B15)
- HERC3 (HECT and RLD domain containing E3 ubiquitin protein ligase 3)
- KLK5 (kallikrein related peptidase 5)
- WDR76 (WD repeat domain 76)
- IGFBP6 (insulin like growth factor binding protein 6)
- KYAT1 (kynurenine aminotransferase 1)
- H1-4 (H1.4 linker histone, cluster member)
- ARHGDIG (Rho GDP dissociation inhibitor gamma)
- CHST8 (carbohydrate sulfotransferase 8)
- GNG4 (G protein subunit gamma 4)
- NPM3 (nucleophosmin/nucleoplasmin 3)
- ZNF574 (zinc finger protein 574)
- MICOS10P1 (MICOS10 pseudogene 1)
- RANGRF (RAN guanine nucleotide release factor)
- H1-3 (H1.3 linker histone, cluster member)
- APLP1 (amyloid beta precursor like protein 1)
- TMEM242 (transmembrane protein 242)
- GPRASP3 (G protein-coupled receptor associated sorting protein family member 3)
- TRPC5 (transient receptor potential cation channel subfamily C member 5)
- TGFB1I1 (transforming growth factor beta 1 induced transcript 1)
- ZSCAN31 (zinc finger and SCAN domain containing 31)
- IFI27 (interferon alpha inducible protein 27)
- RANBP17 (RAN binding protein 17)
- CES3 (carboxylesterase 3)
- PDK1 (pyruvate dehydrogenase kinase 1)
- SLIT2 (slit guidance ligand 2)
- ZFHX3 (zinc finger homeobox 3)
- TBX19 (T-box transcription factor 19)
- ACSL4 (acyl-CoA synthetase long chain family member 4)
- GNG7 (G protein subunit gamma 7)
- HS3ST3A1 (heparan sulfate-glucosamine 3-sulfotransferase 3A1)
- EVPL (envoplakin)
- IFI6 (interferon alpha inducible protein 6)
- OLFML2A (olfactomedin like 2A)
- HOXC5 (homeobox C5)
- COPZ2 (coat protein complex I subunit zeta 2)
- OAS3 (2'-5'-oligoadenylate synthetase 3)
- CNNM1 (cyclin and CBS domain divalent metal cation transport mediator 1)
- TRPM4 (transient receptor potential cation channel subfamily M member 4)
- CTAGE9 (CTAGE family member 9)
- ZNF639 (zinc finger protein 639)
- ZNF205 (zinc finger protein 205)
- AEBP1 (AE binding protein 1)
- TENT5C (terminal nucleotidyltransferase 5C)
- BICRA (BRD4 interacting chromatin remodeling complex associated protein)
- OR7E156P (olfactory receptor family 7 subfamily E member 156 pseudogene)
- CA11 (carbonic anhydrase 11 (inactive))
- MDM4 (MDM4 regulator of p53)
- PGP (phosphoglycolate phosphatase)
- SYCP2 (synaptonemal complex protein 2)
- PRODH (proline dehydrogenase 1)
- PCSK7 (proprotein convertase subtilisin/kexin type 7)
- TGFBR3 (transforming growth factor beta receptor 3)
- A4GALT (alpha 1,4-galactosyltransferase (P1PK blood group))
- HOXD11 (homeobox D11)

Gene set: metolazone-5392
